Organism: Homo sapiens
Source: Harmonizome dataset Tahoe Therapeutics Tahoe 100M Perturbation Atlas
Set type: drug perturbation
Association: gene-drug perturbation associations by differential expression of gene following drug perturbation
Measurement: gene expression by RNA-seq

Increased expression (100):
THSD4, SLCO1B3, FLNB, EPS8, PPP3CA, MYOF, PDE4D, ARIH1, CDC42BPA, PTPRB, SLCO1B3-SLCO1B7, LMO7, PTPRK, P3H2, MSI2, AKAP13, TBL1XR1, TC2N, KLF5, DSPP, NAB1, TTC3, CATSPERB, UGT1A6, FAT1,
MAML2, LPP, EZR, RIMKLB, RIN2, PELI1, GFPT1, DSCAM, LRBA, PDLIM5, LOC105378220, EXT1, MYO5B, CTNNA1, TAS2R14, KMT2C, LHFPL2, IQGAP2, ITGA6, OXSR1, SFPQ, MYO6, ZCCHC7, RABGAP1L, PCDHB16,
TRIO, ASAP2, DMXL1, ERC1, SLC2A13, PPFIBP1, ROCK2, SPAG9, PPARG, AFDN, EXOC4, RANBP17, TLN2, SMG1, SLC44A1, SPINK13, CLTC, FRMD3, B4GALNT3, NFIA, ZNF638, UBE3C, FMNL2, CDK13, POF1B,
DGKD, FBXO11, ZC3HAV1, HEPH, ANKHD1, KIAA1549, RAPGEF2, ANKRD17, PTK2, PTPN13, IARS1, BACE2, ZFC3H1, CAPRIN2, SMCHD1, CDH17, RHBDD1, SMAD3, EIF3A, RFX3, HNRNPA1, CARMIL1, PAG1, CEMIP, CYSTM1

Decreased expression (100):
RPLP1 RPS6 GAPDH MDM2 TPT1 TMSB10 RPS19 RPL35A RPS8 PTMA RPS12 HSP90B1 HLA-B GPRC5A RPL34 RPLP2 RPS23 RPLP0 RPL23 RPS13 RPS25 RPL37A RPL31 PKM IFI6
FRMD5 RPS17 RPL19 RPS14 RPS27 HSPD1 PABPC1 RPL28 RPS29 IFI27 PDIA3 RPL26 RPS3 RPS16 RPL11 RPL37 TSPAN8 RPL12 RPL9 RPL36 RPS11 RPL27A RPL8 RPS21 RACK1
RPS24 RPL35 RPS20 RPL32 RPL36A RPS27A RPS5 HSPA5 EIF1 RPS15 HSP90AB1 RPL13A LOC112694756 LDHA ENO1 RPL5 TPI1 ISG15 RPL17-C18orf32 HLA-A HSP90AA1 FTL S100A10 KRT8 SPON1
RPL38 RPL30 S100A6 CALB1 GDF15 RPL18 RPS4X WWC1 LRRFIP1 RPL7 EEF1G KTN1 TAX1BP1 RNF213 PHLDA1 POTEF RPL27 SERPINB5 POLR2A GOLGA4 S100P RPL7A RPL15 EGR1 YBX1

Gene list: Mitoxantrone (dihydrochloride)_LoVo
Mitoxantrone (dihydrochloride) perturbation in LoVo cell line (Tahoe Therapeutics)
